PIGH
Homo sapiens, Harmonizome dataset LINCS L1000 CMAP CRISPR Knockout Consensus Signatures

phosphatidylinositol glycan anchor biosynthesis, class H. This gene encodes an endoplasmic reticulum associated protein that is involved in glycosylphosphatidylinositol (GPI)-anchor biosynthesis. The GPI anchor is a glycolipid found on many blood cells and which serves to anchor proteins to the cell surface. The protein encoded by this gene is a subunit of the GPI N-acetylglucosaminyl (GlcNAc) transferase that transfers GlcNAc to phosphatidylinositol (PI) on the cytoplasmic side of the endoplasmic reticulum. [provided by RefSeq, Jul 2008] (NCBI Entrez Gene Database, 5283)

Link: https://ncbi.nlm.nih.gov/gene/5283
Set type: gene perturbation
Association: gene-gene associations by differential expression of gene A following perturbation of gene B
Measurement: gene expression by L1000 assay

Increased expression (249):
SFRP1, NID1, MGP, FABP4, MAGEA3, MTUS1, MMP2, MFAP5, MGLL, C1QB, C1QA, CXCL12, CD93, DPYSL3, COL6A1, TIMP3, PXDN, A2M, PROM1, IGF1, IRAK1, MT1E, MAGEA12, CD163, C1R,
DNAJA3, PTGIS, NRN1, FHL1, PLA2G2A, IL13RA2, CPE, COL15A1, CDH5, IARS2, FXYD5, ADH1B, DCN, FN1, ZMIZ1, HSD17B2, MEF2C, THBS4, TCF4, STK10, ALDH1A3, TFPI2, CXCR4, SOX11, NOVA1,
FGFR1, COL6A2, CILP, HNRNPA2B1, CCN2, MS4A4A, RGS5, ISLR, F13A1, PBX3, GOLGA8A, CEACAM5, SRSF1, BEX1, VWF, INSR, XPO7, ALDH1A2, SLC43A3, AZGP1, ZFPM2, GOLM1, NEAT1, MLXIP, LMO2,
HYOU1, TMEM176B, NSD2, AQP1, SEC14L1, SIRT3, CRABP2, ANGPTL2, CRK, PIP, SPARC, TSPAN7, SRPX, ELK3, EEF1A2, APOD, LAMA2, CASP10, FCGR2A, GIMAP6, SETBP1, SORBS3, NFIB, COL14A1, THBS2,
ACKR1, FSTL1, COL4A2, CCP110, SASH1, ABAT, JCHAIN, KRT14, IGFBP5, LAMA4, ST6GAL1, FCGBP, ADIPOQ, PPL, LUM, SPARCL1, FNBP1, XIC, STAB1, CSF1R, MT2A, LAMB1, TMT1A, IGFBP6, COL3A1,
JAM3, RAPGEF5, CES1, DKK2, NTRK2, PCOLCE, CAV1, FBLN2, MT1H, SERPING1, VSIG4, KMT2A, ABCA8, CD14, ADCY9, FLNB, MCM2, CTSS, MEOX1, FILIP1L, XYLT1, FGFBP1, POSTN, RASA4, PRPF8,
PTBP1, KPNB1, DVL3, MT1HL1, ID1, TCF7L1, GPX3, DDR2, SLCO2B1, PMM2, SPEN, ACAT1, ERG, H1-0, PAFAH1B1, AP3D1, SH2B3, MYO1D, GAS1, POU2AF1, MSN, PDGFRL, AOC3, SVEP1, CYP26B1,
MYH11, HMGCS2, TFF3, MPRIP, MT1X, ACTN4, RELN, F2R, KIF18B, C1S, KANK2, VPS72, BCAP31, ZEB1, LPIN1, PTCH1, LHFPL6, RTF1, SOBP, SPRR1B, TFAP2C, HLA-DPA1, ACTB, PLS3, IVD,
ZNF512B, CHD4, ITIH5, AEBP1, FOXM1, GAS7, CCL21, MAN2A1, SLC39A6, ABHD6, ZFHX4, CFH, IFITM2, NES, USP22, HEATR1, SERPINF1, CBX1, KIF14, CELF2, EIF4H, NASP, BGN, EIF4G1, GPRC5B,
PMP22, PLK1, GANAB, CLCA2, CEP170, ACD, GNE, PTPN13, CD53, SNX1, ASPN, COL9A3, SYNM, LAPTM5, UBAP2L, EIF5A, SLBP, AMOTL2, RFC5, CREB3L2, MMRN2, TPD52, ITGA6, ZKSCAN1

Decreased expression (250):
LTF, NQO1, CXCL8, AKR1C3, CD9, CSTA, S100P, ABHD4, H2AC6, NVL, CST7, SLC16A4, AQP3, SLC47A1, CEMIP, RGS10, LYRM4, DKK1, RELB, PRSS21, PPBP, PIR, BCL2A1, ZNF395, GALNT3,
VEGFA, EPHA4, BIK, MGAM, BPHL, GNLY, P4HA1, BAG2, TRIB2, GALC, NPR3, IFI27, TMEM14B, DOK5, GMPR, SLC25A14, PLOD2, GCA, DUSP2, CCL20, NEBL, ODC1, FOLR1, YPEL5, COL4A5,
SERPINI1, MS4A1, ANXA3, NQO2, EYA2, CST1, H2BC5, BCL11A, LGALS3, LXN, CXCL5, LBH, H1-2, TACSTD2, S100A9, SNAP25, SLC7A11, IL7R, PLAAT4, SNHG32, TUBB2A, COX7A2L, S100A6, SLC15A2, BAMBI,
TDP2, CRIPT, SERPINB8, MICA, MLF1, NMB, CD2, STEAP1, SERPINA1, DDIT3, CD48, MLPH, NTS, LCN2, PPM1H, SCGB1A1, ORC4, TCL1A, ECI2, CKS2, LGALS2, CLDN10, TBX2, TCN1, AOC1,
PAK1IP1, PPP2R3C, EVI2A, TXNDC9, EMX2, ACOT13, FLOT1, TOB1, SLC14A1, ZBTB18, SH3YL1, PTGDS, FTH1, H2BC12, GSAP, PF4, TRIM13, PHLDA2, TGIF1, GALNT1, NXT1, IFT20, DKK4, NEDD9, PHF11,
RPP40, SDHAF3, TFRC, RASGRP1, CCDC59, SPIB, NUDT4, ALDH5A1, PFDN5, SMYD3, KLRB1, PRKCQ, BANK1, PDCD10, MREG, AMDHD2, CD58, PSPH, TSC22D3, SLC44A4, CETN2, POLE2, NPC2, NEU1, DRC9,
PRP4K, USP18, GZMA, ADPRM, ABCC4, VLDLR, PLCB1, CTSH, HERC6, LTBP1, SLC38A6, PPP1R2, MYNN, JAG1, ASRGL1, TESC, FLRT3, GCLC, PITX3, S100A12, NME5, FCER1A, CCNB1IP1, PTP4A1, BPI,
LIPT1, H2BC9, KCNJ15, TSC22D1, RNF5, MDK, ADM, C1GALT1, EPCAM, SLC17A3, AMIGO2, SAR1B, SLC2A1, PRR7, HSPA12A, STXBP6, MRPL48, DNAJC15, LYRM1, EEF1E1, MAT2B, CA12, MME, SAT1, HMOX1,
KLRK1, EAPP, POLB, DRG1, KDELR3, GPX7, LSM2, CXCL3, PTGES, ZNF239, SCO2, DNAJB9, PPP1R3C, FCN1, DLEU1, NEFH, NDUFB5, TKTL1, SPOCK2, AHSP, SORD, COMMD3, RUBCNL, RCHY1, GREB1,
ATP2B1, PRG2, DYNC1I1, NRGN, HSPA2, AK4, MCUR1, SLC4A4, PPP1R15A, BBOX1, ACP3, MSMB, TRAF4, MBOAT7, GSTO1, ATP6V1E1, ADH5, CA14, GABRA5, CDH6, PIN1, FOSL2, SLC22A4, MMP7, MOSPD1
